Gene list: CPC006 COV644 6H-BRD-K92317137-10.0
Species: Homo sapiens
Database: Enrichr library LINCS L1000 Chem Pert
Set type: genes differentially expressed after treatment with a drug or compound
Resource: https://clue.io/

Up-regulated or higher (105):
DERA BIN2 HEMK1 GLP2R MEAK7 PTK2B ARHGAP19 CAB39 FOXC2 EHMT1 CCDC59 ATG9A SLC29A1 ARIH1 SIRT3 PRPF18 NCKAP1 ZRSR2 PTPRJ CACNA1I ABCD3 IGF2R KLK13 CARMIL1 TCP10L3
PLXDC1 GPR22 CDH6 KLHL21 OR10H2 URI1 DMWD RNGTT ERC2 DICER1 CDC40 CRY2 EN1 KRT12 PRKAG2 HYMAI ERG RRAGA MCTP1 ASIC2 ARHGAP22 CD44 ART1 ADH5 IMPG1
MYOZ2 GADD45B CNPY2 POLG2 LAP3 PLXNA1 CCL5 APOOL SOX11 ZNHIT2 PLSCR2 VPS26C ZNHIT6 UTP14A EDEM3 C11orf71 KIF18B REG1CP BCR BSPRY UBE3B HSP90B1 CCR9 NPRL2 CDH4
ZC3H7B IGHM CHMP1B ARHGAP33 NABP1 FZD3 CYP51A1 ARL6IP1 SLC30A10 HNF4G AURKA AKR1B1 ARHGAP35 TADA3 EPOR PHGDH BCLAF1 ATP11A ITM2B ZNF79 GABRB3 SH3BP5 SLC22A1 DNAJC9 GAPDH
PRCP ZNF586 CYLD APOE SMYD3

Down-regulated or lower (58):
- KAT6A (lysine acetyltransferase 6A)
- CTTN (cortactin)
- KLHL35 (kelch like family member 35)
- GFPT1 (glutamine--fructose-6-phosphate transaminase 1)
- ATP6V1F (ATPase H+ transporting V1 subunit F)
- CALHM2 (calcium homeostasis modulator family member 2)
- ZNF862 (zinc finger protein 862)
- SLC25A14 (solute carrier family 25 member 14)
- DCPS (decapping enzyme, scavenger)
- CCT3 (chaperonin containing TCP1 subunit 3)
- ACAT1 (acetyl-CoA acetyltransferase 1)
- BHLHE40 (basic helix-loop-helix family member e40)
- COLGALT2 (collagen beta(1-O)galactosyltransferase 2)
- AK2 (adenylate kinase 2)
- HGH1 (HGH1 cochaperone)
- ATXN10 (ataxin 10)
- GUCY1B2 (guanylate cyclase 1 soluble subunit beta 2 (pseudogene))
- AP3S2 (adaptor related protein complex 3 subunit sigma 2)
- GUCY1B1 (guanylate cyclase 1 soluble subunit beta 1)
- RFC5 (replication factor C subunit 5)
- RNH1 (ribonuclease/angiogenin inhibitor 1)
- CHEK2 (checkpoint kinase 2)
- TCF21 (transcription factor 21)
- CAPNS1 (calpain small subunit 1)
- CAPRIN1 (cell cycle associated protein 1)
- BCAR3 (BCAR3 adaptor protein, NSP family member)
- EHD1 (EH domain containing 1)
- LPAR2 (lysophosphatidic acid receptor 2)
- ZNF83 (zinc finger protein 83)
- COL8A1 (collagen type VIII alpha 1 chain)
- CHRNA5 (cholinergic receptor nicotinic alpha 5 subunit)
- NUMA1 (nuclear mitotic apparatus protein 1)
- HBS1L (HBS1 like translational GTPase)
- AARS1 (alanyl-tRNA synthetase 1)
- EPB41L1 (erythrocyte membrane protein band 4.1 like 1)
- YRDC (yrdC N6-threonylcarbamoyltransferase domain containing)
- TANC2 (tetratricopeptide repeat, ankyrin repeat and coiled-coil containing 2)
- ADK (adenosine kinase)
- EIF1AX (eukaryotic translation initiation factor 1A X-linked)
- CAPN9 (calpain 9)
- DCAF11 (DDB1 and CUL4 associated factor 11)
- IGF2R (insulin like growth factor 2 receptor)
- KIAA0509
- STK10 (serine/threonine kinase 10)
- CYP7B1 (cytochrome P450 family 7 subfamily B member 1)
- COMT (catechol-O-methyltransferase)
- TALDO1 (transaldolase 1)
- NGRN (neugrin, neurite outgrowth associated)
- RAI14 (retinoic acid induced 14)
- SERPINA6 (serpin family A member 6)
- CA4 (carbonic anhydrase 4)
- DHRS2 (dehydrogenase/reductase 2)
- ZNF821 (zinc finger protein 821)
- ARID5B (AT-rich interaction domain 5B)
- HHEX (hematopoietically expressed homeobox)
- GNPAT (glyceronephosphate O-acyltransferase)
- SCRN1 (secernin 1)
- ATXN7L1 (ataxin 7 like 1)
